# BA-84-WN26_10uM

Organism: Homo sapiens
Source: Harmonizome dataset NIBR DRUG-seq U2OS MoA Box Gene Expression Profiles
Set type: drug perturbation
Association: gene-drug perturbation associations by differential expression of gene following drug perturbation
Measurement: gene expression by RNA-seq

Dose=10uM, Triptolide, from Tripterygium wilfordii, >=98% (HPLC), solid, ERCC3 (TFIIH subunit) targeting ERCC3 (Novartis, 16220015)

Increased expression (821):
TMSB10, RPLP1, RPL12, TMA7, RPLP2, MT2A, SH3BGRL3, SERF2, COTL1, OST4, NBEAL1, CD63, RPS21, TIMP1, PPP1R14B, NME1-NME2, RPL35, GNAS, HRNR, YBX1, FKBP1A, OCIAD2, TUBA1B, PFN1, RPLP0,
RPL38, OAZ1, MYL12B, CHCHD2, S100A10, RPSA, COX6A1, GPX4, S100A6, ELOB, MZT2B, ARPC1B, GSTP1, UBA52, TAGLN, TXNL4A, RANBP1, RPS10, MZT2A, S100A11, SELENOW, S100A2, RPS20, C19orf33, COX6B1,
RPL32, ATP6V0B, NENF, BRK1, RPL37, TGM2, ATP5F1E, GUK1, ANXA2, RPS2, RPS11, TSPO, FTL, NDUFB2, PSMD2, SLC25A39, CIAO2B, GPX1, NDUFAF8, UQCRQ, POTEF, MTCH1, SELENOH, SELENOM, CTSB,
COX4I1, FAU, RPL36, AP2M1, HCFC1R1, IRAK1, TMEM147, BOLA3, TAGLN2, ARPC4-TTLL3, TMBIM6, RPL27, NDUFB9, RPS24, COXFA4, ATOX1, PRDX5, FTH1, ATP5PF, UBL5, COX8A, PFDN5, BLOC1S1, DRAP1, ARPC2,
APRT, EIF4G2, POLR2L, DBI, CDK4, TYMS, UQCR10, PPIB, XAGE1A, SSR4, MDK, MYL9, NME1, CCNI, PRDX1, CST3, LY6E, NME4, ATP5MG, ECHS1, PSMB4, MDH2, RPS9, PEBP1, UQCRH,
RPL41, RPL27A, RPL9, ATP5MC1, CSDE1, CSRP1, NPC2, ATP5F1B, HSBP1, RSL24D1, PGK1, EI24, ITGB5, TMED9, GAPDH, CSNK2B, CD81, YBX3, RPL30, POLR2F, RPS15, RPL31, BCL7C, TPI1, LIMK2,
KDELR2, RNF7, ACTG1, DGUOK, DNPEP, SRMS, POLR2I, TLE5, TMEM219, ATP5MF, FXYD5, P4HB, CYB5R3, PYCR1, NT5DC2, NDUFB8, TADA3, NEDD8, UQCR11, RPS28, TRMT112, RPL22, PABPC1, HLA-B, TAF10,
CDC42, ATRAID, PAGE2B, VIM, RPL8, SMDT1, AKR1B1, RHOA, CD59, TFDP1, CLPTM1L, COX7A2, RPS12, TXNDC17, DMKN, RPL36A-HNRNPH2, COX7C, PEA15, RPS27A, KCNMA1, CLIC1, ARPC1A, LAMTOR1, PCBD1, PABPC4,
KISS1, MPRIP, SDC4, RPS25, COMT, PRELID1, CALM1, PSMB3, EMC10, CALM3, ACTN1, CD151, PDIA6, MYDGF, BUD23, CSTB, NDUFB11, CD99, DDTL, NDUFS6, RPL18A, TBCB, B4GALT2, TMED3, ANXA5,
CERS2, C5orf46, PSMA7, IFITM3, PRDX2, C12orf75, NUTF2, FKBP2, TXN2, YWHAB, TMEM134, RAD23A, EEF1D, ARF5, PCBP2, COX7A2L, LSM4, MGST3, WDR45, ABHD14B, LAGE3, ATP5MC2, MYL6B, TOMM5, SLC25A37,
NDUFC2, RPS17, CAPNS1, LMAN2, DDOST, NHP2, ROMO1, RPS13, RPS3A, PXMP2, ANAPC16, CAPN2, COX6C, RPL11, CAVIN1, TK1, DUS1L, SPARC, RBM3, EFHD2, SEC61B, S100A9, RPS6, FKBP1C, SUMO2,
TPM2, CNPY2, HNRNPUL1, LDHB, SLC25A21, RNASEK, COX5B, GPAA1, ATP5ME, RPS19, HMGA1, RNASE1, MAZ, GNAI2, ANAPC11, TRAF7, PHB2, MFAP5, IFI27L2, NDUFS5, RPL19, SLC2A4RG, COX5A, HLA-A, VSTM1,
SFTPA2, MMP9, SNRPD2, LSM7, RPL28, PPIA, GTF3A, FAAP20, ATP5MC3, EIF3H, GET3, TPGS2, SDHB, PHLDA2, NDUFA3, CTTN, COX17, TSTD1, SNF8, EIF3C, SPCS1, CTSC, BANF1, SPCS3, SUN3,
FLII, IL32, AHCY, TMEM54, LINC02762, EIF3K, ITPA, THY1, APH1A, RPL35A, TMED4, B2M, BIRC5, VPS72, CIART, USB1, BCAP31, IDS, SRP14, TMSB4X, ENO1, PIGT, PSMD8, HINT1, NDUFAF3,
HLA-C, CDK2AP1, RPS5, VTI1B, DYNLRB1, C12orf57, RPS29, EIF3I, TOMM7, CAP1, ERGIC3, PPDPF, ELOC, PRMT1, CAPZB, EEF1B2, CSAG3, SVIP, RPL23A, POLE4, ATRX, GHITM, BEST1, MYL12A, GLIPR1,
DNPH1, REEP5, TUSC2, RPL3, SEC61G, BTN3A3, ATP6V1G1, RFLNB, PAGE2, MMP10, WSB2, LARP6, PCLAF, RTN4, FLOT1, MLEC, KRT81, METRN, NDUFA13, PFDN2, ATP5F1C, PRDX4, CDC37, C8orf33, NDUFA2,
GNB2, WTIP, RPS27, HNRNPC, TAX1BP3, SRGN, NBDY, IFITM2, PARK7, MICOS10, KIFC3, NDUFB4, SOD1, SNU13, SAA2, NDUFB6, QSOX1, PSME2, FUOM, MRPL33, POMGNT1, DCXR, ANXA1, DGCR6L, UQCRC1,
COMMD6, GTF3C6, PPT1, FIBP, RBX1, RAB31, EBNA1BP2, EVA1A, NDUFAB1, PSME1, BID, BOLA2B, XRCC6, CD320, POLD2, SSR2, IGFBP6, TMEM106C, TXNDC5, RNF103-CHMP3, ITM2C, SNRPC, TMEM98, SLC25A5, VEGFB,
TNNT1, ACADVL, STMP1, GDI1, CYCS, PTMS, CMTM6, ILK, AGPAT1, UXT, FBXW5, MRPL52, MT1H, TAFA5, MAGEA4, KRT6A, ICA1L, RPS23, MCRIP1, CIAO2A, CYTL1, ITGAE, VGF, LTAP1, CCZ1B,
DEF8, MAGEB2, SPOCD1, PRKCA, MPV17, RPN2, RPL7, LSM5, VOPP1, TMED10, COL4A2, GOLGA7B, NELFCD, SELENOF, PDCD5, TMEM256, CLU, ADIPOR1, NDUFA7, LAMTOR5, IGFBP7, RPS18, STK25, EMC4, UQCRHL,
CKS1B, GNPDA1, PLAUR, PSMB7, SERPINE1, ZNF428, DSTN, DCTD, RAN, PRDX3, ARF3, MTHFD2L, PPP1CA, PEPD, SZRD1, CCDC142, CAV1, ABHD15, RPL26L1, ARLN, C1orf122, CFAP69, KCNH8, PXDN, CLTB,
CUTA, ACTR1B, POLR2J, TMEM160, TPM4, TUFM, EYA1, SFXN3, ZDHHC2, AKT1, HDAC1, RHOC, ERP29, DCLK1, HSP90AA1, MAPKAP1, MCFD2, COMMD1, FIBCD1, LAMTOR2, RPIA, CIB1, PLP2, NAXE, RPS8,
NDUFA11, CAMTA1, ETFA, CIB2, NQO1, TMEM230, RTL8C, RAB5C, PCLO, MGAT4B, PDZD11, MPC2, RPL39, UFD1, FURIN, MBOAT7, S100A13, TNFRSF11B, COLGALT1, ZCRB1, UBE2E3, JSRP1, UPK3BL1, GLO1, TMED2,
SNRPF, OSTC, YWHAQ, POLR2C, RPL4, WWC3, FGF1, CMTM3, IER3IP1, CAMK2N1, PDHA1, LOC112694756, CKLF, ORMDL1, HIKESHI, SCARA3, CALU, FDPS, PNPO, UROD, VAT1, C1QL1, GPR137B, CNN3, CD44,
POLR2G, TMEM14A, ITGA3, CIZ1, SLC75A1, A2M, RPL26, ERCC1, TMEM14B, CTSA, ENSA, TAF6, ADAM9, NDN, VDAC1, BABAM1, ZNHIT1, CHLSN, SKP1, TKT, ABHD12, ZNF224, LAPTM5, RPS26, FOSB,
MCUR1, TMEM179B, FKBP3, HEBP2, GULP1, BAG6, XTBD1, GSTK1, JTB, TIMCC, NDUFA1, WDR54, KDELR1, DCTN3, AKT2, SPANXB1, MIS18A, PDIA3, COPS7A, MFAP2, LYPLA1, TMEM158, NPDC1, UBB, LARP1,
EMC3, PPIH, PTPRF, NPPB, FSTL3, MYCBP, CCDC124, SNX3, UBXN6, COPE, IPO4, SNX17, TMEM14C, CLEC11A, PHPT1, NPRL3, KRT14, IMMP2L, ECH1, CRTC3, FLOT2, LYRM4, VMA21, CHGB, TMEM123,
LEPROT, TOMM22, TMX2, SAMD4B, PTPRN, NDUFC1, TALDO1, EIF5AL1, TXNRD2, RPS6KB2, HIGD2A, RYK, LMNB2, APEH, UGGT1, SHC1, NTAN1, COPS9, COPS8, RALY, PRNP, CANX, ADAM19, FN1, XRCC5,
OSBP2, UBXN11, LGALS1, SPANXA1, NOP10, FGFRL1, ANTXR1, CALB2, SAE1, SLIRP, COPS6, RPL10A, MOSPD3, TMEM258, PET100, RFTN1, COPZ2, PARVA, CYB5D2, CHAMP1, TCP1, ITGB1BP1, NPFFR2, PLAAT1, EMD,
SF3B6, FLNA, ATP6V0E1, SIGMAR1, LAMP2, CBX6, KIF3B, PEX19, ATP6V1F, IFI6, SCNN1A, NCS1, SYNJ2, ACOT7, ETHE1, NAPSA, CD164, STUB1, LPAR4, MMP3, GLTP, MARVELD1, ABHD14A, FSTL1, TRAPPC2L,
DDX41, PRKAR1A, EFEMP2, PEX7, CHPF, LSM3, NDUFV1, HAGH, PDLIM5, CCND1, DAD1, SH3BGRL, LPP, PLCD3, EIF2D, MCUB, SERPINE2, TTC7B, CYSTM1, RPL21, PLOD3, FBXO17, ULBP2, MRPS15, MXRA7,
CHORDC1, TEX261, ADGRB2, RRAS, SRPX, SOD2, PPIC, NDUFA10, PGRMC1, ATP13A2, DDX39B, AHCYL1, SEPTIN2, PDZK1IP1, CD55, NDUFA6, NRGN, SUPT5H, PPP2R1A, ADCY1, FAM120A, SYNJ2BP-COX16, AIDA, PNKD, RCAN2,
APMAP, SSR3, JMJD8, HDLBP, SUGCT, ATP5MGL, EIF4EBP1, CNIH1, TMEM126B, TMX1, PAEP, PTN, GABARAPL2, DAZAP1, ERO1A, PSMC4, BAX, SELENON, COL17A1, UHMK1, ATP5PD

Decreased expression (1986):
ID1, POP7, TUBB4B, ID3, GADD45B, IER3, UBC, KRT10, MAP7D1, ATG101, NNMT, HSPA1A, JPT1, SAC3D1, C14orf119, CDCA5, DHRS2, CEBPB, SAFB, UBE2C, SCO2, SRSF3, DNAJB1, MRPL14, JUND,
SPPL2A, SNRNP70, TNFRSF1A, PMEPA1, SDHAF1, NXT1, ZNF581, CITED2, FADD, DNAJA1, CDC6, PCBP1, CCDC12, JMJD6, CDPF1, KEAP1, OSER1, IER5, NUP62, CCNE1, MRPL36, REXO2, FHL2, CSNK1D, SRSF7,
CCN2, CDC20, OXLD1, CDCA4, CYREN, EMILIN2, AURKA, BCAR1, HEXIM1, SUV39H1, CENPF, CDCA3, PRAME, SMIM12, RNASE7, JUN, MRPS34, RBM5, TRIP6, TRA2B, PAF1, MEPCE, CCDC137, FJX1, MAGEF1,
IRF2BP2, APEX2, WDR82, TACO1, GPN2, SAP30BP, WAC, THAP11, TFIP11, NFKBIA, PCIF1, MRPS17, PGRMC2, DDIT4, CYBC1, PARP2, RNASEH2A, GEMIN7, HSPA8, PLK2, MYEOV, BAIAP2, C19orf81, HMGB2, BYSL,
RTCB, SS18L2, USP22, MCL1, PPP3CA, PDXK, FEN1, GRWD1, MFAP1, TACC3, AAR2, TAF7, ABCF1, TRIB3, THAP7, MRPL16, MRPL58, TIMM10B, SERTAD3, CALM2, SAP130, CKS2, HERPUD1, PSMD7, GTF3C5,
TUSC1, PLEKHG3, DDX56, HAUS8, PHLDA3, CCNB1, ILKAP, LRRC14, MOB2, MRPL9, IST1, UBE2J2, MRPS2, CHAC1, RBM38, ZMYND19, ZCCHC3, NOB1, PTRH2, NUP85, POLA2, EIF4A3, ADNP, MT1E, PROSER2,
METRNL, CHERP, POLR1D, ZFPL1, NAA60, DNAJC9, PAFAH1B1, APEX1, MRPL44, ZFP36L1, PRCC, MRFAP1, PIM3, RNPS1, OGFR, UQCC3, UBTF, CBX4, NME6, TMEM115, TUBB, ZNFX1, MCM3, PUF60, RPP25L,
RRP36, CHTOP, CDC34, KIFC1, ABCF3, GGA3, LUC7L, SMG9, COLEC12, ASB6, RABIF, AEN, PDRG1, SLC38A2, MED6, ARID1A, DDX17, SMARCB1, FASTKD4, TRIM27, HNRNPF, TUFT1, MARCKSL1, FZD2, SLBP,
SNX11, TIMM9, SMIM29, ADRM1, ZNF579, RRP12, EFNA1, CEBPG, MAP1S, MRPS26, INTS5, ZNF593, AURKB, TP53RK, SOX9, C11orf68, CSKMT, MRFAP1L1, ZNF574, TRIM47, DNAJA2, WDR33, GTF3C4, EDN2, PSMG2,
ARL8A, PSMD3, TEDC1, PMM1, PSRC1, HJURP, MVK, RHOG, EXO5, TANK, MALSU1, TSPAN5, SNRPA, SRP68, YTHDF1, PDLIM4, MED10, PIF1, KIF2C, BCL10, HNRNPDL, TRAIP, RPUSD2, NSUN5, TIMM22,
CSTF1, CSRNP1, GPRC5A, MRPL10, TNFSF9, CD2BP2, MAVS, KIF23, CANT1, N4BP1, LRRC47, ASB1, UMPS, PIAS4, PLK1, MRPL34, TUBB2B, PEX14, WDR74, KNOP1, RRM2, CHMP7, CDCA8, PITPNB, TMEM223,
AVPI1, ATF4, RBM8A, SRSF4, PRKRIP1, PIP4P1, DGCR8, ISCA2, TEX10, EXOSC2, TSSC4, GNB1L, DAXX, DCUN1D5, TRIP10, PNMA1, SERTAD1, JMJD4, MIEF2, PRPF4, MUL1, KRT18, TWNK, GEMIN4, SLC26A6,
DNTTIP1, TMEM177, SOX4, INTS9, MKS1, DNAJC5, SURF6, OSBP, MRPL55, NOP53, LZTS2, FOXD1, SRSF5, RHOB, PDCD10, KAT8, METTL1, KIF22, SIAH2, DAGLB, LOC102724023, CKAP5, KAT5, ARHGEF19, EID2,
SIRT7, BMP4, HDGFL2, CCNA2, CIAO1, RAB24, CLDN4, PJA1, ZNRF1, CCNB2, DSN1, PIAS1, TOE1, TUBA1C, ABT1, CPSF4, SYF2, DUSP12, USP25, KANSL2, MDFI, ISG20L2, CDCA2, EXOSC4, TOP2A,
AKIRIN1, LUC7L3, TXNL4B, FRMD8, RRP1B, CSE1L, MRPL41, EZHIP, ARHGEF39, TAF11, MED19, LUZP1, C1orf216, CDK5RAP1, WDR26, CDT1, IP6K2, PHAX, DDB2, USP1, CHMP6, PHF23, TSEN54, SDHA, CCDC102A,
MID1IP1, TOMM70, CCDC32, CCNF, STIP1, DTYMK, FOXJ2, UBXN1, MELK, SPSB2, AMIGO2, NXF1, DYNLL2, FZR1, RSL1D1, ALKBH4, FARSA, RBM22, NCOA5, SLC25A19, MAPK1IP1L, DUS2, PIGBOS1, XPO1, CBX2,
APOLD1, KPNA2, COMMD5, MOGS, RTF1, RPL36AL, KLHL25, HSD17B4, AXIN1, SNAPC2, AIMP2, CYB561D2, ARF6, UBE2I, PRMT2IP, SIN3A, ARID5A, PPP1R8, BRD2, C6orf136, EIF4B, MRM2, CCNL2, BOK, CASP3,
TPST1, COX19, SNW1, MIMS1, TP53BP1, HIRIP3, HBP1, OVCA2, NIFK, TMEM200C, RNMT, NOP16, EGLN2, RAB32, SPATA2, GTPBP2, DERPC, SFSWAP, HYLS1, RARA, C1orf198, VPS33B, GMNN, NAT9, MRPS23,
SREBF1, RAP2B, SACK1D, TUBB2A, ASPHD2, BMS1, MAPKAPK2, CNOT9, DNAJB12, ZNF580, GJD3, VAPA, MRM3, RNF216, MED8, TMEM186, NDUFS2, MYC, SNRPA1, NCBP2AS2, GET4, POLDIP3, MAPK7, NUDT2, CLK3,
RNF4, RBM12, RND3, FTSJ3, TPRA1, PCNA, TRAFD1, ACTR5, XBP1, AFG3L2, MRPL46, NCAPD2, NSMCE3, JAGN1, SRRM5, WDR3, POM121, PHF5A, POLRMT, SELENOO, ASXL1, TXLNA, PPIF, HMBS, ARFRP1,
ALKBH2, GNL3, DERL2, GORASP2, TMEM37, SS18, MRPL57, MRPL20, DPF2, TIMM29, SOWAHC, SERP1, NINJ1, TMEM185B, SHB, CCNO, VRK3, SYTL3, B9D2, UBALD2, LDLRAP1, CREB1, TPGS1, TRIAP1, BANP,
NTHL1, GRSF1, WBP1L, PPP1R13L, ZNF410, ABHD10, BRD8, RBM14-RBM4, TIPE1, DUSP2, RELA, SETD2, NTMT1, RBBP6, ZNF609, AMMECR1L, DOHH, RBM15B, SCYL1, BIN3, TRAPPC4, PPP2R2A, EIF2S2, ZNF787, PUS1,
TEDC2, CTDSP1, UCK2, TRIM16, TIMM23, DYNC1LI1, TLE1, TSPYL5, SLC19A1, POLR2D, TMUB2, RNF34, PHF13, CDC25C, ZNHIT2, ADNP2, ARPC5L, MRPS18B, FOSL2, PMPCA, TMEM11, CTCF, NLE1, MRPL17, ARHGEF26,
PLEKHF1, RTN4R, JADE1, CENPO, EFNA4, PPP1R9B, SYVN1, SAV1, RP9, YWHAH, NAIF1, MRPS9, RNF26, RHNO1, INTS14, CDC42EP4, DNMBP, BAK1, FBXO5, TPX2, RTL10, ZFP64, POC1A, RAB8A, SF3A1,
SDHAF2, VPS18, SCHIP1, MCRS1, NFRKB, TUBA3C, KBTBD2, MRPS11, TRMT2A, MIURF, EMC6, CDC42EP3, SMAD3, TLE3, PPP6R3, ARHGEF11, POLR3D, DTX2, DEPP1, NR2F6, COMMD2, METTL4, SLC25A15, MAP2K3, TAOK1,
ZNF749, DKC1, RING1, MRPL38, EPHB3, CHST10, TGIF1, MRGBP, NOP2, NAB2, EIF1AD, SRSF1, RRP7A, UPP1, PNRC2, ZBTB45, GINS2, ARL4D, UQCRFS1, RAD51, YDJC, NASP, IRGQ, SLC52A2, PRKD2,
CSTF2, ETF1, PAFAH1B2, DNAJB2, PQBP1, GID8, PRAG1, BAG2, SALL2, ZNF74, STX5, GAR1, FIP1L1, YJU2, MRPS5, SON, TMEM222, LONP1, TMEM70, SDF2L1, IER2, RAB1A, CDKN1C, DOK1, RBM10,
SNX2, PES1, ADGRE5, MRPL12, R3HCC1, ZNF48, ARFGAP2, ARC, CTDP1, RANBP3, SCAND1, NACC2, PPAN-P2RY11, USP7, UBE2O, COA7, CENPM, PPP2CA, ZBTB5, TBC1D10B, CDK1, MSRB1, TTC31, IPO13, LSM10,
FLYWCH2, DDX24, BTG2, PBDC1, ENC1, NELFA, PEX11B, ZBED8L, DCLRE1B, HACL2, TNS1, VEZF1, C8orf76, KNSTRN, EIF4E2, UTP14A, RHOF, EIF1B, CSDC2, NUFIP2, PEX16, C4orf46, ANAPC7, GATAD2B, E4F1,
GEMIN6, ELMO2, LSM14B, TBCC, PRPSAP1, MAX, TXNL1, NOLC1, CSRNP2, TMEM60, CSK, RPL7A, CARHSP1, ZNF668, PABPC1L, ZC3H11A, TRRAP, ATXN7L3B, GTF2IRD1, EXOC3, MED22, SQLE, KLHL42, FAM53C, RPL18,
ING1, THG1L, POLR1E, TSLIG2, STRADA, DUSP11, DCP1B, MSX1, TBP, KHNYN, HNRNPD, CCDC97, RIPK1, GRPEL2, LTV1, ZC3H15, CASTOR1, RNF31, PLCXD1, TSC22D1, RASSF7, SLC61A1, BHLHE40, ALDH1B1, TIAM2,
AKAP8, PSMG4, MRPL15, POGZ, SAMM50, PHLDA1, UBIAD1, ARHGEF7, MRPL49, ESPL1, UBE2Z, HDAC7, RXRB, TMEM69, RAB3GAP1, MIER2, XPC, DDIT3, STIL, STARD7, TARBP2, HERPUD2, CXXC5, TSC22D4, PPM1D,
MCAT, PLAGL2, ZSCAN2, EAPP, KLHDC2, ATF7IP, CTR9, ZMIZ1, MADD, SNX8, ZFP36L2, ANKRD54, IP6K1, PHF20, UBN1, KTI12, LIN9, SRSF2, CWC15, CNBD2, C1orf174, KIF18B, NCAPH, ARFIP2, NSUN4,
RGS3, UBE2T, KCTD2, SETD5, TARDBP, MAD2L1BP, SLC1A5, TCHP, ACIN1, NRBF2, NRF1, MKI67, BBC3, THEM6, KLHDC8B, ZSCAN29, RAB14, PELO, TTF2, LENG1, ZNF71, ZNF691, HMOX2, SPATC1L, LDHA,
HIF1AN, HMGCR, EIF4ENIF1, DIDO1, FDFT1, HMOX1, CNOT11, PRPF3, LRRC42, RNF115, TRMT10C, CLTA, BLCAP, AP4M1, SERPINB6, TNFRSF10B, SMTN, SNX5, IVNS1ABP, PDGFA, CHMP1A, PSMG3, STK17A, GOLT1A, CCDC85C,
TRPC4AP, JKAMP, FAM20C, CSTF2T, SRRD, PLXNB2, TINF2, TUT4, NLRX1, YWHAG, SLC12A7, SMAD6, TANC2, NECTIN2, KIF11, POLR2A, KLF6, CDK11A, SPATS2, OXA1L, OTULIN, NR1D1, SLC25A28, ZNF622, R3HCC1L,
TYW2, KANK2, ATG3, UBOX5, GRB10, ACOT1, ZNF747, SEPHS2, FEM1B, CHMP1B, SYNPO, SUPT7L, MRPL40, ZFAND5, KRIT1, CDKN3, FKBPL, CASKIN2, SDR42E1, LMCD1, VPS37C, POLR3H, MISP, CKAP2L, HPS4,
CHD8, SOX17, ACOT4, GTPBP3, TIMM44, ELOF1, TNRC18, FBXO42, SMURF2, DHX57, NOA1, CNOT1, GPAT4, PHGDH, MRPL30, BCL2L1, RNF8, CD70, CNOT8, NECTIN4, PTPN21, ARFGAP1, U2SURP, LSM8, ORC6,
TMEM97, DPH7, FAM111A, DLGAP4, NFIL3, ARVCF, YIPF5, SESN2, CCS, BUB1B, DHODH, TRAPPC3, TRADD, PINX1, CCAR2, PKMYT1, HEXD, IFFO2, DCTPP1, ZFPM1, SMAD5, IMP4, TEF, KIF2A, RAB34,
CHD4, CTU1, EIF5, CDKN1B, AJUBA, SNRNP40, WAPL, SIX5, MAU2, MTUS1, PNMA6A, EIF1, FOXO6, LRSAM1, QRICH1, TOP3B, INSIG2, WHR1, NKAPD1, CYTH1, ANP32B, MPP3, CSNK2A2, DHX30, TENT5B,
CENPA, TBC1D14, KRI1, TCF7L1, BAZ1B, NUB1, CSTF3, TTF1, MCM6, ORC5, EED, HMGXB4, CAPRIN1, ERAL1, EIF6, NOL11, AUNIP, RAPGEF2, IKBKB, RBM48, ZFAND2A, EXT1, CCDC71, PIAS3, ZNF599,
NEK2, TOM1, BUD13, DLGAP5, SPSB1, TRAPPC12, CDK9, UBE2G1, HMX2, RAB40C, RUNX1, ALS2, UBE2K, RNF114, TCF7L2, KCTD14, MCM10, EPOR, DDX3X, NPR2, SPATA33, TGFBRAP1, GTF2B, RUNX2, DYRK2,
RNF25, COMMD3, RITA1, MPST, NAT10, WDR18, ZNF133, PI4K2A, RGMB, URB2, SLC35C1, DCP1A, MRPL18, SERTAD2, ZNF207, IKBKG, SETD1A, ZNF22, FAM241B, SMARCD2, HMG20A, AIMP1, STAU1, TOR1AIP2, KCTD10,
CDC25A, SNAPC1, ANKHD1-EIF4EBP3, GPBP1, PGF, ARID3B, TBC1D2, ASB8, WNT6, RNF19B, PXDC1, RANGAP1, VANGL1, KAT7, IRS1, RBM28, DAB2, SKA1, PMAIP1, DDX10, LYSMD4, PATZ1, RSRC2, DHX35, IGBP1,
HINFP, STK11, ATP6V0D1, FOXS1, CHAF1A, ASF1B, CLUH, PSMD14, EGFLAM, PPFIA1, FANCE, TCF15, CPTP, RIOX1, NEURL1B, SNUPN, TEFM, CDAN1, PRPF38B, CREBBP, ESCO2, STRIP1, TIGD5, RBBP5, TTLL4,
SEMA4C, HILPDA, L3MBTL2, ZNF768, RUNDC1, S100PBP, SLC2A1, SUPT20H, EEPD1, HRCT1, RAB35, RPUSD4, TXNDC11, NIT1, LBHD1, CCDC174, MTMR12, PUM2, WEE1, MPHOSPH10, GSE1, SMURF1, DYSF, ZNF446, HOXC13,
DOLPP1, TPR, PSEN1, RNF138, MMS19, CCNJL, COG2, FAM120B, ZNF821, WNK1, SFR1, GABPB1, MBD1, RSBN1L, ZFHX4, BRIX1, SMNDC1, MRPL54, TELO2, ORAI1, GINS3, SDAD1, MAGEA3, SENP2, TEAD4,
STX6, SNAP47, NDEL1, ANAPC1, ZNF473, EP300, PICK1, ZNF281, PISD, SLC39A3, ERCC6L2, THUMPD3, CEBPD, SETDB1, LPIN1, KRTAP2-3, STX18, SPC25, SRXN1, MIOS, ERCC3, POLL, ZNF526, LMO4, ZBED1,
HDDC3, FZD1, ING3, BUB3, TRIM56, UNC13D, NOL9, TBC1D25, ZNF827, SOX12, RNF40, BCL3, CWC25, ARIH1, GGA2, SPTLC2, EXOSC6, USP35, CDKN2C, PDCD11, ARG2, NIF3L1, ZBTB17, SPSB3, GSDMD,
FXR1, ZRANB1, RNF220, MED13, PHC2, UTP6, ARHGEF2, GPKOW, SENP6, NANP, BCL11A, ZNF3, SLC25A25, MORF4L2, GTPBP4, CAB39, SEC22A, BRF2, ALKBH7, HSPA14, PPY, BRD1, C8orf58, PWP1, PACSIN3,
MCMBP, SLC35A4, BAG3, PDF, DCTN5, NAT14, LY6K, CCDC167, WDR24, KHK, ZMYND8, ACOD1, SQSTM1, SUPT16H, ADO, TRIM32, CREBZF, EFNA3, EHD1, MOCS3, ZNF496, ZNF689, REXO4, RHPN2, TTI1,
PHLPP1, ENDOV, CEP85, PIGV, TRIM35, SERTAD4, ECSIT, ZBTB42, DNAAF2, ZSWIM8, PDLIM1, TUBB6, NR2F2, TMEM51, CHSY1, GIT2, SPECC1L, PRR5L, RUFY1, LDB2, RBM4, TRIM3, ZBTB22, FAAP24, UBLCP1,
GPANK1, CCDC127, MRPL32, PPP4R3A, DAPK3, FZD5, PKNOX1, YLPM1, KLC4, FOXF2, DDX27, CBX8, EMC8, SPATA2L, METTL23, CALCOCO2, CUL7, SERPINH1, ENKD1, RPL39L, PXMP4, TERF2IP, CCDC22, DYNLL1, GPRC5C,
GPATCH4, PHF12, PHLDB2, NPIPB5, MRTFA, SMAD7, SESN1, ARFGAP3, CIAPIN1, FYRD1, LMTK2, ARL4C, TICAM1, MEAK7, HMGN4, SRP54, KIF20A, OCEL1, NLRP2B, IRF1, WRAP73, TM2D2, DGKD, DCAF16, AFTPH,
RRS1, DMAP1, ANKS3, UAP1, SLC20A1, ZNHIT6, PUM1, IER5L, WIPI1, PTCD3, SIRT6, ATRIP, AFDN, AKAP9, PSMD6, FBXL15, RTKN, PARD3, CRKL, ARHGAP10, NSD3, CNKSR3, DDX54, CYTH3, ATP6V1B2,
BRMS1L, COA6, RIMS3, PIKFYVE, NUDT18, PACSIN2, EXOSC10, DDX55, WNT5A, ZSCAN18, MTFP1, RBMXL1, ST20-MTHFS, FASTKD5, PLK3, ATXN2, HSF2, COX15, TBC1D20, BAHD1, WDR70, ZCCHC24, MTFR2, MIDN, PELP1,
OGA, UBAP1, PHETA2, GOPC, DCAF4, AHNAK, NUP54, GLI2, ASPM, WTAP, HSH2D, RHBDD3, CKAP2, BRICD5, MSL1, FOSL1, FYN, CENPE, ZNF263, CCDC107, MB21D2, INO80B, VEGFA, CIAO3, SARS2,
BOLA1, ARHGEF40, PTGES2, CPT2, FAM110A, MINDY4, ARMC6, GGNBP2, PHRF1, SIK3, MRPS18A, USP47, PLEKHO1, SSNA1, KMT2E, SLC66A1, ZC3H12A, OSGIN1, BCL7B, TCEAL8, PRPF6, PRKAB1, GTF2H4, TUBB4A, GOLGB1,
RABGGTB, RIPOR2, ERBIN, HTD2, TUBGCP5, MPHOSPH6, PTPN3, MXD3, NOL12, WDR76, CCDC24, RAMACL, MED26, C6orf47, MTPAP, C15orf61, PIK3R3, FBXL12, ZXDB, KIF7, ZNF706, AASDHPPT, USP36, MNT, UPF2,
FLCN, TNFAIP1, NSFL1C, ERVK3-1, DR1, FBXO11, GFOD2, HBEGF, MSMO1, RAB5IF, IWS1, CTDSP2, BNIP1, TMUB1, NOL6, COA4, TRIM11, NUP98, EIF2S1, TTC1, HEATR6, RFC4, CDK2AP2, ETV2, PANK4,
WDR5, DBF4, PWP2, NPRL2, BTF3L4, METTL2A, OXSM, USP42, ARHGEF17, VTA1, SAMD4A, HUNK, DHRS13, SEC24B, RETREG3, SNAPC4, WDR62, PYM1, SMARCAD1, REV1, PPP2R5D, OTUD7B, MRNIP, RMI2, LMBR1L,
WDHD1, GTF2E2, RPUSD3, CHCHD4, FAM120C, NR2C2AP, RFWD3, PIGC, GJB3, TMEM203, RBM23, NR1H2, SHQ1, PI4KB, CREB3L4, ZRANB2, PRRC2C, PLAA, MOGAT2, DDRGK1, BRCA1, TMEM121, ELP3, JARID2, ARMC1,
ADAT3, ATAD5, GNPTAB, ACOT2, USP13, PPIL2, SF3A2, MTF2, ELP6, TYSND1, CNOT10, CDC27, ARFIP1, PRRC2A, PLCE1, MBD4, BCL2L11, WDR59, ZNF703, FAM32A, PML, INTS11, UTP18, FAM50A, TBK1,
TRIR, DHX8, HSPB8, PLIN2, LRR1, ALAS1, RLIM, IRF3, NAA30, ZNF239, PUSL1, MED4, PRICKLE2, HMGCS1, GCLC, SLC25A17, ZNF45, BCORL1, ETAA1, RRP9, ASPSCR1, HOXC11, SNRNP48, PRC1, THOC6,
LLPH, IQSEC1, RGMA, AP1G1, PDCL, COA3, UTP23, WDR46, EXOSC3, SF3B3, ZNF83, PPME1, ALG12, RALA, LSG1, TPRG1L, ALDH3A2, DDX23, FGFR2, GMEB2, VPS33A, TM4SF1, RBM7, THOP1, RMND1,
TTC23, CNPPD1, CCHCR1, ZNF7, TBPL1, REEP4, DDX50, ARMC7, HNRNPA0, TSR1, E2F2, AQR, RETREG2, USP9X, MAP3K14, PUDP, GSK3B, MVD, KDM1A, FAM117A, ZNF503, SUOX, SAYSD1, COASY, YTHDC1,
AUTS2, KIF5B, CCDC93, LAMA5, ZNF584, PPID, DYRK3, NPC1, MED15, TBC1D22B, LRP6, DHX34, SART3, LCMT1, SMC4, HSPA5, MED21, DHX36, RBM15, ZC3H14, CBFA2T2, CTNS, RPP21, IFNGR1, FAM185A,
NPPC, CDR2, DDX42, MEF2D, SRPK2, ATXN1L, ZNF276, MASTL, NUDC, AMOTL1, LARP4B, BAIAP2L1, RAB18, SKI, SH3BP5, RAB5A, MTERF1, THAP3, GADD45A, IREB2, TEPSIN, PHLDB1, KATNB1, GSKIP, PPP1R26,
NFKBIL1, SLC6A9, ZDHHC14, NFKBID, SLC25A44, ZNF260, EME1, ZNF672, MAFG, NFKBIE, MAB21L4, EMC2, LMO1, APPBP2, ADORA1, ZSCAN32, PSMD5, SAFB2, PHLPP2, KIAA1671, SETX, SNRPG, TRIM13, KIF3A, IQCC,
SPDL1, ZNF75A, KLF10, MON1B, FBXO21, NCKIPSD, GPATCH11, CNOT6, MOB3C, TERF2, MAGEH1, AKAP17A, FUNDC1, ORMDL3, RSAD1, USP20, MBLAC1, MPV17L2, IGSF9, BEX4, GMPS, ZPR1, SCX, TRIM39, MYPOP,
TTC9C, CARD10, E2F6, ZSWIM1, CCDC34, JRK, MMADHC, FOXK2, VDAC3, SIAH1, GANC, VMP1, ADAMTS15, THAP4, ZNF250, MSH6, ZMYM3, MIGA2, PPM1G, ICE1, ANKRD34A, THAP8, PPP1R10, ZBED4, MLXIPL,
RNF168, SEC23IP, RRAGA, SIK2, SSC4D, PTCD2, INTS10, C6orf89, FAM222B, SMYD4, FASTKD2, GSK3A, NUSAP1, MRTO4, WNT11, TNFRSF12A, RRP8, TFB1M, MTA2, DNAJA3, SRGAP2, COMMD7, TIAL1, SOCS4, SNRPB,
A1BG, KIF20B, PRDM11, CENPB, CNNM2, SERBP1, MLLT1, TRIM68, AXIN2, RNF169, SCAF8, AGO3, SAP30, COG1, XRCC1, GBA2, RTCA, ARMCX2, ATP1B1, CCAR1, CCDC117, TADA2B, MYD88, RNASE3, LBX2,
C5orf24, EXOSC7, MLLT11, GINS1, CEP131, REPS1, RBM4B, ELAC2, PREB, FBXO31, TRUB2, MAGEA12, EGR1, RPL10L, FLT3LG, DTNBP1, MN1, DNAJC11, MTMR3, HOXC6, NOTCH2NLC, SUPV3L1, NMNAT1, PPCDC, DCAF15,
ZNF598, CDC42EP2, TRAF4, HES6, RNF139, PRPF38A, ALKBH3, MOGAT1, PIP5K1A, ABL2, EML4, PRKD1, SATB2, DUSP8, ZNF33B, TSLIG3A, CHMP4B, DCAF7, TMOD1, THADA, RAP1GAP2, RASSF4, NKX2-5, ACSL3, RGS12,
KDM4B, ZNF791, ADGRG1, TRABD, CTC1, UTP3, NGDN, AATF, SOS1, MARK3, SEMA4B, MOAP1, CBR1, BTRC, NUAK2, ACYP2, LYAR, CLTC, HERC4, BORA, CCDC6, GATA4, LCTL, SEC14L2, PPP1R37,
NAA15, SOX13, RSPRY1, NFYC, INCENP, UBR7, RBM42, CDC42SE2, CCNG2, TOP2B, SCAF4, YEATS2, STAM, C19orf73, GPR87, BORCS5, ARL5B, HEXIM2, LIN54, SMIM3, MAF, MAF1, MON1A, TLR4, NT5C,
RDH14, ZNF16, ZNF516, TRIP4, KLHL9, CDK5R2, TPRN, ZNF830, CCDC126, LIN37, UBE2L5, TIGD2, WDR73, PNN, UBAP2L, PRMT6, MRPS6, TOB2, ID2, NEU3, WNT5B, UBA3, STARD8, CNTRL, HOXA11,
FAM168B, MAP2K4, XPO6, CHCHD1, YPEL5, USP6NL, PHF6, SFPQ, NBPF1, LRRC20, AP5M1, RDH13, FAM168A, HPS6, SND1, VIPAS39, COQ10B, CRAMP1, SLC33A2, SMCR8, LYPD1, ZNF549, SCAF1, KCNN4, MAFF,
WWP2, BORCS6, PRR36, MYCBP2, PHIP, CTDSPL, RTL6, THUMPD2, LEPROTL1, VDAC2, TRIM26

Link: https://pubchem.ncbi.nlm.nih.gov/compound/16220015
